# MRPL44

Organism: Homo sapiens
Source: Harmonizome dataset CM4AI KOLF21J CRISPRi Gene Perturbation Atlas
Set type: gene perturbation
Association: gene-gene perturbation associations by differential expression of gene A following perturbation of gene B
Measurement: gene expression by RNA-seq

mitochondrial ribosomal protein L44. Mammalian mitochondrial ribosomal proteins are encoded by nuclear genes and help in protein synthesis within the mitochondrion. Mitochondrial ribosomes (mitoribosomes) consist of a small 28S subunit and a large 39S subunit. They have an estimated 75% protein to rRNA composition compared to prokaryotic ribosomes, where this ratio is reversed. Another difference between mammalian mitoribosomes and prokaryotic ribosomes is that the latter contain a 5S rRNA. Among different species, the proteins comprising the mitoribosome differ greatly in sequence, and sometimes in biochemical properties, which prevents easy recognition by sequence homology. This gene encodes a 39S subunit protein. [provided by RefSeq, Jul 2008] (NCBI Entrez Gene Database, 65080)

Increased expression (219):
OR9Q1, COPZ2, UTS2B, FLT3, LRRC71, SLC22A13, CARNS1, MYL10, MAP3K19, IZUMO4, INHBC, TMEM150B, LMNTD2, PLA2G2A, SEL1L2, CCDC9B, RAC1, PRDM16, UBE2QL1, RPLP0, SPINK4, NME1, DUSP10, RASSF10, THEMIS,
NR4A3, NMUR1, SPAM1, SOX15, HES2, HES5, TRIM15, CYP2E1, RFPL2, TAS2R10, LYVE1, GSTT2, TAS2R13, LRRIQ4, PRDM12, TBX15, NUDT18, LACTBL1, OCSTAMP, CLEC5A, USP50, MYOM3, SP5, SNX2, RSPO3,
OLIG2, ANKK1, SDR9C7, DUXB, PNMA6F, ADRB1, NHLH1, ASB4, GC, PCDHA3, IMPG1, FAM90A12, ACE2, ZNF585A, MYH6, H2BW2, H1-8, H1-6, MISP3, NECTIN4, MCHR1, CCER2, ALX4, PCDHGC3, ABCB11,
GPR83, HBA2, SLC22A14, PIGZ, SRL, TMEM212, HTR6, ASB15, FGD2, OASL, OR51B5, C7, OPLAH, PIWIL3, TPTE, NHLRC4, RPL17, CACNA1S, NR1I3, SLC26A4, F2RL3, VSTM1, TCF21, PRSS57, CLDN34,
KIF4B, ANKRD55, MORC1, DBX2, TPPP3, GDPD4, MAEL, HLA-C, NT5C1A, DAW1, CLCA1, ALAS2, SLC22A24, GP1BB, C11orf16, CAMK2A, SLC6A12, ANKRD63, CGB7, ARR3, BTNL8, HCRT, HPSE2, IL40, ERICH4,
DNTT, GAGE10, RGCC, ENDOU, AQP1, GCM1, KCTD4, DDIT4, LPA, NPC1L1, OR6B1, OR6B3, MMRN1, R3HDML, BTBD19, CD3E, AMIGO3, RBP4, SOST, HRG, GOLGA8O, PPP1R3G, SPNS3, IDI2, IFI35,
TRAF3IP3, RGS8, FOXP3, GCGR, MSLN, LGALS14, C1orf105, C4BPA, GBX1, CXorf58, MB, FOXN1, MYBL2, TOR2A, RPL5, BCAS1, SERBP1, PIM3, TOMM20, EIF2B1, SEPTIN3, C14orf39, SKP1, ZNF880, CA5A,
FBLN7, CHAC1, GNA15, ARF3, NEDD4, ANAPC15, APOE, UBXN4, DOCK4, BACE1, MEST, ZNF516, COL5A2, RPL6, ZNF106, AK6, G2E3, IPO5, TBC1D2, RPS6KA3, ABCB10, GPHRB, FRMPD4, RPS2, ZC3H7B,
SLC16A13, LDHD, SRA1, TRIM25, GART, RPL3, LEPROTL1, RAMP2, MYO3B, GTF3C2, GATD1, RTRAF, CPNE1, RERG, MAP4K1, BEND7, PICALM, FRA10AC1, PDK1

Decreased expression (117):
- PATZ1 (POZ/BTB and AT hook containing zinc finger 1)
- LRRC69 (leucine rich repeat containing 69)
- NUTM1 (NUT midline carcinoma family member 1)
- SYNDIG1L (synapse differentiation inducing 1 like)
- FDXACB1 (ferredoxin-fold anticodon binding domain containing 1)
- VANGL1 (VANGL planar cell polarity protein 1)
- FBXO21 (F-box protein 21)
- RNF43 (ring finger protein 43)
- AGRN (agrin)
- ZXDC (ZXD family zinc finger C)
- LECT2 (leukocyte cell derived chemotaxin 2)
- CDAN1 (codanin 1)
- RBM34 (RNA binding motif protein 34)
- SOX7 (SRY-box transcription factor 7)
- GRHL2 (grainyhead like transcription factor 2)
- ZCCHC4 (zinc finger CCHC-type containing 4)
- TMED6 (transmembrane p24 trafficking protein 6)
- PCNX3 (pecanex 3)
- SELENOM (selenoprotein M)
- CCKBR (cholecystokinin B receptor)
- ZEB1 (zinc finger E-box binding homeobox 1)
- CRTAP (cartilage associated protein)
- FGF23 (fibroblast growth factor 23)
- OLFM3 (olfactomedin 3)
- PAMR1 (peptidase domain containing associated with muscle regeneration 1)
- MDN1 (midasin AAA ATPase 1)
- STIP1 (stress induced phosphoprotein 1)
- FBP1 (fructose-bisphosphatase 1)
- ARHGEF38 (Rho guanine nucleotide exchange factor 38)
- PARD3 (par-3 family cell polarity regulator)
- TRIM24 (tripartite motif containing 24)
- ACSL3 (acyl-CoA synthetase long chain family member 3)
- RP1 (RP1 axonemal microtubule associated)
- GOLGA8H (golgin A8 family member H)
- CD34 (CD34 molecule)
- GPR20 (G protein-coupled receptor 20)
- AVP (arginine vasopressin)
- CRIP1 (cysteine rich protein 1)
- RTL9 (retrotransposon Gag like 9)
- PIGF (phosphatidylinositol glycan anchor biosynthesis class F)
- COL20A1 (collagen type XX alpha 1 chain)
- NRROS (negative regulator of reactive oxygen species)
- GUCY2D (guanylate cyclase 2D, retinal)
- C11orf42 (chromosome 11 open reading frame 42)
- H4C12 (H4 clustered histone 12)
- GPR150 (G protein-coupled receptor 150)
- THEM6 (thioesterase superfamily member 6)
- TMEM196 (transmembrane protein 196)
- PAPOLB (poly(A) polymerase beta)
- HBZ (hemoglobin subunit zeta)
- KLB (klotho beta)
- CCNL2 (cyclin L2)
- BNC1 (basonuclin zinc finger protein 1)
- C2CD4D (C2 calcium dependent domain containing 4D)
- HKDC1 (hexokinase domain containing 1)
- BAHCC1 (BAH domain and coiled-coil containing 1)
- OCM (oncomodulin)
- YPEL4 (yippee like 4)
- AMH (anti-Mullerian hormone)
- CD8B (CD8 subunit beta)
- RASAL3 (RAS protein activator like 3)
- ANKRD53 (ankyrin repeat domain 53)
- PLEK2 (pleckstrin 2)
- NUTM2B (NUT family member 2B)
- GALNT7 (polypeptide N-acetylgalactosaminyltransferase 7)
- CEP350 (centrosomal protein 350)
- KLHDC8B (kelch domain containing 8B)
- STX8 (syntaxin 8)
- GSPT2 (G1 to S phase transition 2)
- CKAP2 (cytoskeleton associated protein 2)
- TAF6 (TATA-box binding protein associated factor 6)
- TIMM8B (translocase of inner mitochondrial membrane 8 homolog B)
- CAMKMT (calmodulin-lysine N-methyltransferase)
- REXO5 (RNA exonuclease 5)
- NKX1-2 (NK1 homeobox 2)
- TVP23A (trans-golgi network vesicle protein 23 homolog A)
- SERTAD1 (SERTA domain containing 1)
- CADM1 (cell adhesion molecule 1)
- SEC31B (SEC31 homolog B, COPII component)
- GSK3B (glycogen synthase kinase 3 beta)
- AMOTL2 (angiomotin like 2)
- SPMIP6 (sperm microtubule inner protein 6)
- QRFPR (pyroglutamylated RFamide peptide receptor)
- DPH5 (diphthamide biosynthesis 5)
- LSM1 (LSM1 homolog, mRNA degradation associated)
- DAXX (death domain associated protein)
- FHOD1 (formin homology 2 domain containing 1)
- MAP2K6 (mitogen-activated protein kinase kinase 6)
- JARID2 (jumonji and AT-rich interaction domain containing 2)
- ENPP4 (ectonucleotide pyrophosphatase/phosphodiesterase 4)
- POLR3K (RNA polymerase III subunit K)
- ALG12 (ALG12 alpha-1,6-mannosyltransferase)
- KCNAB3 (potassium voltage-gated channel subfamily A regulatory beta subunit 3)
- ANKRD7 (ankyrin repeat domain 7)
- MSH6 (mutS homolog 6)
- CTR9 (CTR9 component of Paf1/RNA polymerase II complex)
- ZNF852 (zinc finger protein 852)
- MTHFD1 (methylenetetrahydrofolate dehydrogenase, cyclohydrolase and formyltetrahydrofolate synthetase 1)
- KLC2 (kinesin light chain 2)
- ATG4A (autophagy related 4A cysteine peptidase)
- WLS (Wnt ligand secretion mediator)
- DLAT (dihydrolipoamide S-acetyltransferase)
- C7orf78 (chromosome 7 open reading frame 78)
- KLF5 (KLF transcription factor 5)
- GTF2IRD2 (GTF2I repeat domain containing 2)
- HSPD1 (heat shock protein family D (Hsp60) member 1)
- SRCAP (Snf2 related CREBBP activator protein)
- OPCML (opioid binding protein/cell adhesion molecule like)
- TAF2 (TATA-box binding protein associated factor 2)
- ZBTB20 (zinc finger and BTB domain containing 20)
- HHAT (hedgehog acyltransferase)
- GPAA1 (glycosylphosphatidylinositol anchor attachment 1)
- FDFT1 (farnesyl-diphosphate farnesyltransferase 1)
- MAPRE2 (microtubule associated protein RP/EB family member 2)
- NOMO1 (NODAL modulator 1)
- PRRG1 (proline rich and Gla domain 1)
- TTL (tubulin tyrosine ligase)
